# Racecadotril

Organism: Homo sapiens
Source: Harmonizome dataset DeepCoverMOA Drug Mechanisms of Action
Set type: drug perturbation
Association: gene-small molecule associations by differential expression of gene following small molecule perturbation
Measurement: protein expression by mass spectrometry

High expression (100):
- PREX1 (phosphatidylinositol-3,4,5-trisphosphate dependent Rac exchange factor 1)
- GGT1 (gamma-glutamyltransferase 1)
- MYL3 (myosin light chain 3)
- IFI35 (interferon induced protein 35)
- CALU (calumenin)
- SGSH (N-sulfoglucosamine sulfohydrolase)
- NIPSNAP3A (nipsnap homolog 3A)
- MTSS2 (MTSS I-BAR domain containing 2)
- ODF2L (outer dense fiber of sperm tails 2 like)
- PCBD1 (pterin-4 alpha-carbinolamine dehydratase 1)
- GRID1 (glutamate ionotropic receptor delta type subunit 1)
- YBX3 (Y-box binding protein 3)
- RUFY3 (RUN and FYVE domain containing 3)
- SERF2 (small EDRK-rich factor 2)
- SCLT1 (sodium channel and clathrin linker 1)
- ZNF566 (zinc finger protein 566)
- ANKRD20A4P (ankyrin repeat domain 20 family member A4, pseudogene)
- CST6 (cystatin E/M)
- SYAP1 (synapse associated protein 1)
- H3C1 (H3 clustered histone 1)
- ALG8 (ALG8 alpha-1,3-glucosyltransferase)
- PPFIBP1 (PPFIB scaffold protein 1)
- PROSER3 (proline and serine rich 3)
- FUT1 (fucosyltransferase 1 (H blood group))
- ZBTB25 (zinc finger and BTB domain containing 25)
- PLEK (pleckstrin)
- ODC1 (ornithine decarboxylase 1)
- SLC16A10 (solute carrier family 16 member 10)
- LRP12 (LDL receptor related protein 12)
- ZNF791 (zinc finger protein 791)
- HNRNPK (heterogeneous nuclear ribonucleoprotein K)
- SP2 (Sp2 transcription factor)
- MCTP2 (multiple C2 and transmembrane domain containing 2)
- HPS1 (HPS1 biogenesis of lysosomal organelles complex 3 subunit 1)
- PRR3 (proline rich 3)
- ABHD18 (abhydrolase domain containing 18)
- ZNF189 (zinc finger protein 189)
- RNF145 (ring finger protein 145)
- FBF1 (Fas binding factor 1)
- TRAF3 (TNF receptor associated factor 3)
- HOXA10 (homeobox A10)
- CCN3 (cellular communication network factor 3)
- NEDD8 (NEDD8 ubiquitin like modifier)
- KRTCAP3 (keratinocyte associated protein 3)
- DES (desmin)
- HSPA1L (heat shock protein family A (Hsp70) member 1 like)
- ENO1 (enolase 1)
- METRN (meteorin, glial cell differentiation regulator)
- MCM9 (minichromosome maintenance 9 homologous recombination repair factor)
- KLHL15 (kelch like family member 15)
- KANK3 (KN motif and ankyrin repeat domains 3)
- PEX5 (peroxisomal biogenesis factor 5)
- ZNF225 (zinc finger protein 225)
- SAMD4A (sterile alpha motif domain containing 4A)
- F3 (coagulation factor III, tissue factor)
- ZCCHC10 (zinc finger CCHC-type containing 10)
- B4GALNT1 (beta-1,4-N-acetyl-galactosaminyltransferase 1)
- FRS2 (fibroblast growth factor receptor substrate 2)
- AXL (AXL receptor tyrosine kinase)
- BAIAP2 (BAR/IMD domain containing adaptor protein 2)
- PUM1 (pumilio RNA binding family member 1)
- TMEM192 (transmembrane protein 192)
- APLP1 (amyloid beta precursor like protein 1)
- DRC4 (dynein regulatory complex subunit 4)
- BORA (BORA aurora kinase A activator)
- IFT43 (intraflagellar transport 43)
- GINS4 (GINS complex subunit 4)
- DYNC2I2 (dynein 2 intermediate chain 2)
- ATP13A2 (ATPase cation transporting 13A2)
- FAM241B (family with sequence similarity 241 member B)
- ITGA6 (integrin subunit alpha 6)
- SH3RF2 (SH3 domain containing ring finger 2)
- SUCLG2 (succinate-CoA ligase GDP-forming subunit beta)
- UHMK1 (U2AF homology motif kinase 1)
- FAM177A1 (family with sequence similarity 177 member A1)
- ZNF561 (zinc finger protein 561)
- HNRNPU (heterogeneous nuclear ribonucleoprotein U)
- CRCP (CGRP receptor component)
- NUDT14 (nudix hydrolase 14)
- OIP5 (Opa interacting protein 5)
- ZNF567 (zinc finger protein 567)
- TBC1D30 (TBC1 domain family member 30)
- ZNF778 (zinc finger protein 778)
- SETDB2 (SET domain bifurcated histone lysine methyltransferase 2)
- CALM2 (calmodulin 2)
- ZNF100 (zinc finger protein 100)
- UBE2L6 (ubiquitin conjugating enzyme E2 L6)
- CSNK1G3 (casein kinase 1 gamma 3)
- CCNF (cyclin F)
- SORT1 (sortilin 1)
- LSM3 (LSM3 homolog, U6 small nuclear RNA and mRNA degradation associated)
- ANKRD44 (ankyrin repeat domain 44)
- SNPH (syntaphilin)
- GTF2A2 (general transcription factor IIA subunit 2)
- CACNA1E (calcium voltage-gated channel subunit alpha1 E)
- SLBP (stem-loop histone mRNA binding protein)
- CREG1 (cellular repressor of E1A stimulated genes 1)
- ACTL8 (actin like 8)
- SON (SON DNA and RNA binding protein)
- DDX4 (DEAD-box helicase 4)

Low expression (100):
- CA3 (carbonic anhydrase 3)
- ALPK3 (alpha kinase 3)
- PDP2 (pyruvate dehydrogenase phosphatase catalytic subunit 2)
- GSTM4 (glutathione S-transferase mu 4)
- ZBTB38 (zinc finger and BTB domain containing 38)
- LRRK1 (leucine rich repeat kinase 1)
- VAV1 (vav guanine nucleotide exchange factor 1)
- ATP2A1 (ATPase sarcoplasmic/endoplasmic reticulum Ca2+ transporting 1)
- MYH8 (myosin heavy chain 8)
- FAR2 (fatty acyl-CoA reductase 2)
- VIM (vimentin)
- GKAP1 (G kinase anchoring protein 1)
- BCL2L12 (BCL2 like 12)
- GRAMD2B (GRAM domain containing 2B)
- PEDS1 (plasmanylethanolamine desaturase 1)
- MED29 (mediator complex subunit 29)
- F13A1 (coagulation factor XIII A chain)
- ADARB1 (adenosine deaminase RNA specific B1)
- DUSP14 (dual specificity phosphatase 14)
- CNTN1 (contactin 1)
- TPM1 (tropomyosin 1)
- TNNI2 (troponin I2, fast skeletal type)
- ACTN3 (actinin alpha 3)
- UNKL (unk like zinc finger)
- HRH1 (histamine receptor H1)
- MYH4 (myosin heavy chain 4)
- INPP5J (inositol polyphosphate-5-phosphatase J)
- RAB40C (RAB40C, member RAS oncogene family)
- DBI (diazepam binding inhibitor, acyl-CoA binding protein)
- CYBA (cytochrome b-245 alpha chain)
- IGFBP5 (insulin like growth factor binding protein 5)
- SLC45A4 (solute carrier family 45 member 4)
- DNAJB9 (DnaJ heat shock protein family (Hsp40) member B9)
- EEIG2 (EEIG family member 2)
- COL1A2 (collagen type I alpha 2 chain)
- TSPAN3 (tetraspanin 3)
- ATF3 (activating transcription factor 3)
- FBXO41 (F-box protein 41)
- ZNF483 (zinc finger protein 483)
- TSPAN33 (tetraspanin 33)
- SEMG2 (semenogelin 2)
- POLR2M (RNA polymerase II subunit M)
- TIMM8A (translocase of inner mitochondrial membrane 8A)
- GSTM5 (glutathione S-transferase mu 5)
- ARHGEF40 (Rho guanine nucleotide exchange factor 40)
- HLA-B (major histocompatibility complex, class I, B)
- ZNF594 (zinc finger protein 594)
- NRP1 (neuropilin 1)
- CYBRD1 (cytochrome b reductase 1)
- MYH3 (myosin heavy chain 3)
- FN1 (fibronectin 1)
- PGGHG (protein-glucosylgalactosylhydroxylysine glucosidase)
- LYRM1 (LYR motif containing 1)
- PARP16 (poly(ADP-ribose) polymerase family member 16)
- SCNN1A (sodium channel epithelial 1 subunit alpha)
- FGFBP1 (fibroblast growth factor binding protein 1)
- PCSK9 (proprotein convertase subtilisin/kexin type 9)
- LYPD3 (LY6/PLAUR domain containing 3)
- PDCD4 (programmed cell death 4)
- MYH2 (myosin heavy chain 2)
- IKZF5 (IKAROS family zinc finger 5)
- DEF8 (differentially expressed in FDCP 8 homolog)
- HMGXB4 (HMG-box containing 4)
- IFIT3 (interferon induced protein with tetratricopeptide repeats 3)
- CDC42EP3 (CDC42 effector protein 3)
- ZSWIM1 (zinc finger SWIM-type containing 1)
- ERG28 (ergosterol biosynthesis 28 homolog)
- TPM4 (tropomyosin 4)
- C12orf57 (chromosome 12 open reading frame 57)
- RNF26 (ring finger protein 26)
- TNFSF9 (TNF superfamily member 9)
- TAF11 (TATA-box binding protein associated factor 11)
- PCMTD1 (protein-L-isoaspartate (D-aspartate) O-methyltransferase domain containing 1)
- ECM1 (extracellular matrix protein 1)
- C15orf61 (chromosome 15 open reading frame 61)
- TFDP2 (transcription factor Dp-2)
- BCLAF3 (BCLAF1 and THRAP3 family member 3)
- MAPKBP1 (mitogen-activated protein kinase binding protein 1)
- FTL (ferritin light chain)
- IFIH1 (interferon induced with helicase C domain 1)
- GJC1 (gap junction protein gamma 1)
- SLX4 (SLX4 structure-specific endonuclease subunit)
- TIMP3 (TIMP metallopeptidase inhibitor 3)
- RNF181 (ring finger protein 181)
- PLA2G6 (phospholipase A2 group VI)
- C1orf50 (chromosome 1 open reading frame 50)
- CLSTN3 (calsyntenin 3)
- CENPT (centromere protein T)
- C4BPA (complement component 4 binding protein alpha)
- SGMS1 (sphingomyelin synthase 1)
- LTN1 (listerin E3 ubiquitin protein ligase 1)
- CCDC158 (coiled-coil domain containing 158)
- MYH6 (myosin heavy chain 6)
- ABTB2 (ankyrin repeat and BTB domain containing 2)
- BRD7 (bromodomain containing 7)
- ZNF195 (zinc finger protein 195)
- SAXO6 (stabilizer of axonemal microtubules 6)
- KDM6A (lysine demethylase 6A)
- TINAGL1 (tubulointerstitial nephritis antigen like 1)
- VAPA (VAMP associated protein A)

Link: https://pubchem.ncbi.nlm.nih.gov/compound/107751
